BRD-K77541177
Homo sapiens, Harmonizome dataset LINCS L1000 CMAP Chemical Perturbation Consensus Signatures

Set type: small molecule perturbation
Association: gene-small molecule associations by differential expression of gene following small molecule perturbation
Measurement: gene expression by L1000 assay

Increased expression (269):
BCL7B DRAP1 LGALS9 RPL39L CBX5 IL23A REC8 SIGIRR DNAL4 GLOD4 TAPT1 FIS1 SPEG ERBIN CBY1 RTL8A DNPH1 CLTA KRT81 TTLL4 GTPBP2 DEFA6 RPL10 BARX1 CHST11
PRCP SFI1 CD63 TUBGCP2 PROM1 SLC27A6 CNPY3 MTREX CUL9 NECAP2 AHDC1 DGKG BCL2L10 SMARCB1 RASGRF1 TPM2 STEAP1B RAB25 TRPV6 ZGPAT CPEB1 RAC2 AMHR2 MPST HAS2
UFC1 KRI1 MTMR1 SLC13A3 TMED3 PRPF3 ITGAL DLG2 ERN1 GAST ADCY7 BMERB1 ABCA7 NOTCH3 MORC2 APOBR PTPRK TDRD12 GGA1 DGKA NUP205 POLR1C IGF2BP3 IFI16 SREBF1
GATA1 LMAN1L GSAP KRT31 NIPSNAP1 AMT PMM1 ALDH1L1 ARMCX2 VAV1 IL3RA GLIPR1 ARHGEF2 CABIN1 BUB1B DGS2 PRODH ACAP1 MEA1 PTK2B GGT1 CUL7 CRABP2 POTEKP BIRC7
SREBF2 EIF4ENIF1 MYOZ1 ITGA5 PRAME MELK PYCARD COX6A2 TLN1 IL2RG LPAR2 CSF3R ITGAX MIS18A DHTKD1 GALNT14 ATP4B TMEM134 MORN1 MAGEF1 RAB36 GABRB2 RBPJL BEX4 SPINT2
GSTA3 ACTN2 NDUFAF3 TLR6 VPS45 DRD5 ARNT2 PTPN13 UCK2 VPS35L ARHGAP25 ZNF281 KLF15 FXYD6 PTCD1 MSN SOCS2 PDE6B GALNT7 NFIC KIRREL1 IL12RB2 MRPL2 FAM50A SNU13
CSNK1E YWHAE GNB3 SLC29A1 ACAP2 ATXN10 HPS4 DPM3 DOCK10 APP LUC7L A4GALT RNF24 GPR107 MYO10 GPR63 PTPRF YWHAH NLRP1 HOMER3 ITGB7 CLXN CTDNEP1 TUG1 POLE
ZAP70 IGF2BP2 CD33 ADAM8 CD37 MOGS PRPF8 PROP1 SIPA1 CYP26A1 MED20 THAP7 HROB SFRP1 MCRS1 DLEC1 KDM5D DHX9 CD28 ARL4C EIF4G1 PLCB2 TREML2 TFDP3 ELOVL6
DCAF6 TNR ENAH HSPG2 B4GALT1 P2RX6 GBA1LP AKR7A3 DOK2 E4F1 ODAD2 RBX1 GRHPR P3H2 SPTBN5 H2BC5 SLC16A8 FRS3 ALDH9A1 BLVRB ZBBX PBXIP1 SMARCA5 OBSCN VGLL1
MYOC USP24 TCN2 MMP20 APOBEC3C EFS TNPO1 CLK2 PTPN12 APOC1 SPECC1L PPP1R2C COPS6 SLN UBXN7 TUBB4A GATM CD9 CHD1L RYR3 C11orf21 YEATS2 CNTFR ISG20L2 CAMK1G
SUPT20H DDT PPIL2 TNK2 FLAD1 ADGRE5 TNKS ISOC1 ATP2C1 NFIX CD5L USP21 HMGXB4 RGP1 BECN1 FAM153A DENND4B DCHS2 ARHGAP21

Decreased expression (199):
FTO, ADAMTS5, COX6C, THSD7A, TCN1, UNC45A, BIRC5, ASXL2, S100A13, RAB5A, ARHGEF5, POLR2K, DNAJB12, SPR, WAC, SOWAHC, ZNF419, HIGD1B, TTC27, ZNF706, MTDH, SGCB, UQCRB, ZNF250, CERS6,
RPL15, LAMA2, PUS3, BDH1, SIAH1, NUP62, DYNLT3, RAP2A, ATP10B, SERPINA1, ITIH5, PHF20L1, POU4F1, MUC13, REEP5, HSPA1A, NR1I2, SEC61A2, LRRC8E, SMC1A, KCMF1, IL22, ELOC, RPIA, ITSN1,
EBF2, IFT25, NEU2, ZNF37BP, R3HDM1, RPS27A, CHST7, ZNF134, ALDH7A1, PNPLA4, TXNL1, PPP1R14D, PABPC3, MSANTD2, HADHB, MATN3, ATP5F1E, MTIF2, AZIN1, CDKN3, ADAP2, RB1, FMR1, TMEM33, PDZD8,
SLC18A2, GOLT1B, RPS14P3, QKI, GALNT6, EPAS1, PON2, PFDN4, ZNF16, EBNA1BP2, SPAST, PPA1, PPM1D, CACNA1D, ZNF117, LIPT1, STS, TRIM62, ASCL1, TCIM, CRIP2, TSLIG2, CEACAM5, RRP8, TPMT,
EIF1AX, DNAJC24, TMEM260, FZD1, KIF15, APOL2, RPS6KA3, NBN, SOBP, HAL, CAMLG, ENC1, ELAPOR1, GNB1, ADGRE3, COX5B, CCND1, UBXN2B, NRIP1, ITPK1, OLR1, OLA1, ANKRD26, SPTBN1, TRIM37,
ADRA2A, EIF3H, RNF128, C21orf91, PARN, PAPOLA, MAFB, C1orf50, RAB17, IGF1, TRIM26, RORA, RNF103, RIC8B, ZNF813, FAM168A, GTPBP8, PSMD14, YME1L1, CCL20, GLT8D2, LINC00667, PTPN21, HEY1, UTP3,
AGR2, KHDRBS3, HSD17B7, KIAA0408, BTBD8, NQO1, GALNT1, MRPS31, WDCP, CRISPLD2, SYNJ1, ZNF304, GPI, SCRN3, RPAP2, POF1B, CHAD, ZNF155, PLEKHF2, CHGB, RPL23AP32, ZNF184, EPS8L3, ATF2, YIPF4,
MSL3, HP, PIN1P1, NACA4P, AVIL, SCGN, CEP112, KIF5B, FAM110B, PRKAR2A, TNMD, ITGA1, ACOX1, COQ7, UBE2M, NFIB, PTGER2, CAVIN2, SLIRP, GHITM, GLMN, CCL11, ZSCAN16, SEMA3G
